Set: Altretamine-13 mg/kg in Corn Oil-Rat-Liver-3d
Species: Rattus norvegicus
Database: Enrichr library DrugMatrix
Set type: genes differentially expressed in rat or human cells and tissues after a compound
Resource: https://ntp.niehs.nih.gov/drugmatrix/

Up-regulated or higher (303):
Trap1, Ttn, Sarnp, Nipsnap1, Fkbp11, Cyp2a2, Acp2, Fabp7, C4bpa, Insig2, Cyb5a, Pfkfb1, Clta, Fmo1, Bcas2, Pdia3, Aadat, Hand1, Cops9, Nrep, Uqcrh, Got2, Mrpl53, Tfrc, Ugdh,
RGD1309362, Gstt3, Adi1, Foxa2, Tuba1b, Gys2, Rab5if, Tubb4b, Vtn, Copb2, Osbpl9, Ninj1, Cd14, Notch2, Sec11c, Pon1, Atp6v1c1, Tst, Adhfe1, Rpl10, Hsd17b12, Manf, Bkgd, Tm4sf4, Mpc1,
Pdia5, Psmb3, Acsl3, Fads1, Sdf2l1, Hsbp1, Acadvl, Vdac3, Stbd1, Sult1a1, Selenop, Tmem205, Selenof, Gk, Ephx1, Ndufa10l1, Scp2, Timm23, Psmc1, Prph, Nme2, Adss2, Grhpr, Icam1, Canx,
Nae1, Ywhah, Rida, Tm9sf1, Hmgb1, Decr1, Bcap31, Fgb, Dio1, Gamt, Mrpl15, Hadh, Tspan31, Mal2, Snw1, Ndufaf8, Cox18, Pxmp2, Ccs, Use1, Rbis, Srsf11, Pnp, Yipf1, Mpst,
Psma2, Cbs, Gdi2, Kank1, Pgrmc1, Ctsc, Gadd45gip1, Dhrs1, RT1-Da, Slc25a33, Fasn, P4hb, Lamtor2, Esd, Itih3, C1s, Serpina7, Ddx27, Crym, Akr1d1, Hypk, Hmg20b, Msmo1, Slc16a1, Apoa1,
UGT1A6, Gc, Cyp3a18, Atp5f1a, Chordc1, Ccdc126, Pmvk, Alad, Nudt7, Ces1e, Tbca, Acat1, Mrpl21, LOC100910973, Mlycd, Rab29, Bola1, Atp5pb, Gnmt, Ldhal1, Sod2, Mdh2, C17h6orf62-ps1, Cmbl, Cycs,
Cxcl9, Slc10a1, Rps20, Akr7a3, Slc25a20, Rbp1, Rdh10, Hoga1, Pts, Mtx2, Pdia4, Lamtor4, Camk1, Cyp2c22, Ddx1, Ubl4a, Gclc, Ghr, Lcat, Psmb4, Csad, Cyp1a2, Hikeshi, Erp29, Ndufa5,
Gsta2, Adora1, Tmub1, Mrps11, Hspa5, Ppp1r3c, Rdh11, Psma1, Csrp1, Ebpl, Hprt1, Proc, Rdh16, Tmem97, Hsd17b10, Vps29, Pgk1, Aox1, Cela1, Rpl23, Serpind1, Cyp4f6, Orm1, Pemt, Ivd,
Mmgt2, Itih4, Cpq, Atp5f1c, Mbl1, A2m, Psme2, Cd302, Chmp5, Reep6, Cdipt, Abcb11, Ssr3, Srsf5, Sdhb, Ctsh, Mrpl32, Cpt1a, Csnk1d, Creld2, Map2k5, Haao, Akr1a1, Churc1, Rexo4,
Dnaja2, Vps35l, Smim14, Hnrnpk, Tsku, Hspe1, Mif, Diaph1, Tmt1a, Gstm1, Etfb, Rps11, Calm3, Ugt2b15, Usp14, Aldh3a2, Grpel1, Suclg1, Cib1, Cfi, Serp1, Mrps28, Hp, Glmp, Azgp1,
Prdx1, Xpo1, Kynu, Rpl6, Acp3, Atp6v1f, Gclm, Atp5f1d, Acaa2, Ddc, Pebp1, Tmem14c, Auh, Atp5mc1, Slc22a1, Ssr2, Alb, Msrb1, Idi1, Cyp3a23-3a1, Osgin1, Glyatl2, Psmb7, Mgst1, Tmem150a,
Shmt2, Mrps16, Bsg, Pah, Pyroxd2, Nr1h3, Prkd3, Cyp7a1, Timm21, Hadhb, Tram1, Rpsa, Ran, Cth, Sdf4, Acadm, Spp2, Ciao2a, Timm8a1, Mrps35, Aldh6a1, Baat, Mrpl41, Bckdhb, G0s2,
Ndufb5, Fabp1, Dcxr

Down-regulated or lower (297):
Abcc2, Abhd2, Abi1, Acly, Acsl1, Acsl4, Adam10, Adamts1, Adh1c, Adipor2, Adora3, Agxt2, Ahcy, Akr1c14, Alcam, Ammecr1l, Ang, Anp32a, Apcs, Apoa2, Apoa5, Apoc1, Apoe, Arf5, Arhgef3,
As3mt, Asic3, Aspg, Asxl1, Atf3, Atp1b1, Atp2b1, Atp5mc2, Atp5mc3, Atp6ap2, Avpr1a, Bag3, Banf1, Bri3, Btg2, C1qa, C1qbp, C1qc, C3, C4bpb, C9, Ca3, Capn15, Cavin3, Ccdc80,
Cd63, Cdc50a, Cdip1, Cdo1, CES5, Chst10, Cideb, Cisd1, Clp1, Cnot8, Col4a1, Comt, Cops4, Copz1, Coq7, Cp, Cpb2, Cpne3, Crat, Crb3, Ctsl, Cul3, Cyp2c11, Cyp2c6, Cyp2e1,
Cyp51, Dapk1, Ddhd1, Ddx24, Ddx6, Depp1, Dgat2, Dnajc3, Dpp4, Dpyd, Dpys, Dusp2, Eci3, Eef2, Egfr, Eif3a, Emc3, Enpep, Enpp3, Ephx2, F5, Faap24, Fbp1, Fetub, Fmo3,
Fmo5, Fos, Foxa3, Ftcd, Fth1, G6pc1, Gadd45a, Galnt2, Gbe1, Gda, Gdf15, Ghdc, Glod5, Glul, Gnpnat1, Gsap, Gsta3, Gstp1, Hacl1, Hal, Hao2, Helz2, Herpud1, Hmga2, Hnrnpm,
Hsd17b2, Hsd17b6, HSD3B, Hspa8, Ibsp, Icam2, Id2, Ier2, Immt, Inhbe, Irf2bpl, Jpt2, Jun, Katnbl1, Kcna2, Kctd6, Klf6, Klf9, Klkb1, Lage3, Lman1, Lmbrd1, LOC685548, Lrp6, Luc7l2,
Macrod1, Mat1a, Med1, Mfsd2a, Mgat3, Mmp2, Mrpl30, Mrpl43, Mrps5, Mrps7, Msl2, Mst1, Mtarc1, Mtarc2, Mtdh, Mtus1, Ndufb10, Ndufb11, Ndufb8, Nf1, Nfib, Nlgn2, Nme3, Npc2, Nptxr,
Nr0b2, Nr1h4, Nsmaf, Ntmt1, Nudt4, Nupr1, Onecut1, Otc, Pabir1, Palm2akap2, Papss1, Papss2, Pck1, Pcsk7, Pdk4, Pdlim5, Pecr, Perp, Pgam1, Pgap2, Pgap6, Phb2, Pigr, Pitpnb, Pklr,
Plaat3, Plk2, Plpp3, Polg2, Popdc2, Ppp3ca, Prlr, Prodh2, Psmd2, Psmg1, Pxmp4, Rarres2, Rbm48, Retsat, RGD1561181, RGD1564906, RGD1565889, Rnase4, Rnf103, Rpl12, Rpl29, Rpl39, Rps15, Rps17, Rps19,
Rps3a, Rps6, Rrp7a, Rtcb, Sar1b, Sars1, Sat2, Sc5d, Scn4a, Sds, Sec11a, Secisbp2l, Selenbp1, Selenoi, Sephs2, Serf2, Serpina10, Serpina3c, Serpina3n, Serping1, Serpini2, Sert1, Sft2d2, Sgta, Shfl,
Slc25a25, Slc25a30, Slc25a45, Slc38a2, Slc38a4, Slc39a8, Slc40a1, Smad5, Smpd1, Snrnp25, Sod1, Sparc, Sptbn1, Srd5a1, Stac3, Stard10, Stat3, Stt3b, SULT1C1, Sult1e1, Sult2a1, Sumo3, Tacr1, Tcp1, Thada,
Thnsl2, Tln2, Tmed7, Tmed9, Tnf, Tob2, Tollip, Tpcn1, Ube2b, Unc5a, Unc93b1, Upb1, Urah, Vps51, Wbp1l, Xylb, Zbtb7a, Zeb1, Zfand6, Zfhx4, Zfp36l1, Zfp513
